Gene set: Genes Up-Regulated In HD Markers In hESCs GSE34201
Species: Homo sapiens
Database: Enrichr library HDSigDB Human 2021
Study: GSE34201
Set type: gene signatures collected for Huntington's disease research
Resource: https://www.hdinhd.org/

Genes (245):
PTPN13 IQCK MEIS2 TBL1Y ZNF471 RLN1 AIM2 NLGN4Y PPP1R17 TFPI BFSP1 FOLR1 HS6ST2 REPS2 SDK2 ID2 BMP1 THNSL2 PHKA2 RNF144A CDK10 FZD5 EPDR1 ENOX2 OPN3
CASK ZNF124 IFI27 NLRP7 DET1 SOX9 AMOT PRRG1 COMT MACROH2A1 ASXL1 SERP2 ZNF670 PRR36 CDK19 CCDC167 GEMIN8 MAPK10 NLGN3 CBLN1 OLFML2A ADAMTSL2 SNCA TDRD7 NR2F2
IGFLR1 IFI27L1 FBLN1 KLHL22 DHRS4 CKLF CAT TMEM51 HDAC6 DNASE1L1 ARMH4 NOS2 SPA17 RARB LARP6 PLCL2 LRRN3 MED14 DYNLT2B FAM161A ZNF667 MAP2 UPRT RLN2 SNHG5
CC2D2A GATA3 ZFHX4 MAP10 SHTN1 ZNF558 VTCN1 CCDC32 FIGNL2 PTGFRN FZD3 ARRDC3 TMEM79 GRP SMAD6 PRUNE2 KIFAP3 EML1 SPINK2 GRM3 TNFRSF19 NLGN4X RAD51C AOX1 ZNF585A
FEZ1 ATP9A GAMT CTNNB1 RHOBTB3 RSPO3 TST IFI27L2 NCALD RNASEL TCEAL7 MTUS1 SPIDR RGL1 UBE2A ARK2C SESN3 SH3PXD2A IFT52 PJA1 TEDC1 DHRS4L2 ZNF136 FLRT3 MX1
MX2 QPCT ZXDB E2F2 PLA2G7 IL13RA1 SH3KBP1 KCNG1 TBL1X MYOM2 ALOX5 SYNE4 GRHL2 ZXDA PROS1 RPP25L EPB41L5 ODC1 FBN2 DHDH STEAP1B CCDC92 GPC3 PCK2 TBC1D19
CDH6 CHCHD2 ANXA9 AAMDC BCCIP TMEM169 NLRP1 TMSB15A GSDME CHD7 BTG2 PRORSD1P ASB9 MYL4 NRP1 NAP1L5 LRRC20 LIMCH1 ZNF557 ZNF280D SVOPL BCDIN3D HSF2 RXRA FHOD3
PLS3 TSC22D3 ZNF280C PNMA2 DHRS4L1 MACROH2A2 ZNF839 CRYBA4 TAGLN3 HSP90AA1 RDM1 MAF ZNF585B PTGES NIPAL3 CHST13 RB1 SCG5 CCM2L EVI5L CD99L2 HCK MYBPC2 LIN7B MRPL43
PRKD1 NLRP2 STEAP1 BCR RADX ANO9 SLC16A9 PCLAF NDUFAF3 PLEKHB1 MTCL2 DLX5 DAGLA ADGRG1 ACTA2 IER5 BMF ANGPTL2 LACTB2 EPHA4 RBM41 DRC11 ZNF518B SFRP1 TMLHE
PXYLP1 HSP90AA4P TAMM41 WLS TCEAL9 DHX32 PUDP SAMD3 BNIPL TSPYL5 CHCHD2P9 ACTC1 ACOT4 SRSF12 ARNT2 NHS IRX3 TFAP2A TMEM256 MOSPD2
